Organism: Mus musculus
Source: Enrichr library TF Perturbations Followed by Expression
Set type: genes differentially expressed after knockdown, knockout, mutation or overexpression of the named gene
Resource: http://www.ncbi.nlm.nih.gov/geo/

Up-regulated or higher (235):
Il31ra, Tspo, Tmem147, Tipin, Nop10, Mpo, Rpl35, Ndufb10, Eid2, Nudt16l1, Tcf19, Tagln2, Arl6ip4, Rps29, Alad, Il18r1, Pabpc1, Cdca7l, Lgals1, Gsn, Rpl15, Rnaseh2c, Nop56, Ndufa10, Nme1,
Ndufv3, Oaz1, Mapkapk3, Nme2, Emp3, Hnrnpul1, Eef1a1, Cdc20, Smim14, Pold1, Tyrobp, Mad2l1, Atp5pd, Tkt, Ctsh, Mogs, S100a10, Tuba1b, Tcp1, Nup85, Rbbp7, Slc25a12, Nfkb1, Mars1, Irf8,
Hadh, Eeig2, Timm13, Chchd2, Hgh1, Elp2, Tpi1, Mtmr9, Ptger4, Qdpr, Abhd14a, Psmb3, Brca2, Fasn, Itgb7, Psmc3, Tma7, Ly86, Pfdn6, Cuedc2, Tuba1a, Cyb561a3, Rpl10, Eef1d, Ahcy,
Hint1, Clptm1l, Samm50, Ppib, Glod4, Nup62, Gstp1, Ipo4, Rnh1, Ptges3, Phb2, Rpl3, P4hb, Iqgap2, Actg1, Rps13, Idh3g, Ewsr1, Cdk4, Svbp, Pgp, Apex1, Sfxn1, Pabpn1, Rpl41,
Gtf3a, Pan3, Rrm2, Rps15, Rps27a, Dctpp1, Dnajc17, Flnb, Ampd2, H2ax, Hnrnpab, Stx7, Ndufa2, Cdt1, Ybx3, Ddx39a, Ndufs7, Atp6v0e, Eef1b2, Sil1, Qars1, Gsto1, Serbp1, Cox6b1, Ptpn2,
Pgd, Rp9, Rexo2, C1qbp, Dnmt1, Vdac1, Cd24a, Mcm7, Cks2, Lsm14b, Eif5a, Eef2, Rps9, Actb, Cdk2ap1, Fau, Erp29, Wdr74, Hspa8, Stk24, Ung, Sod1, Arid1b, Ctr9, Sdc1,
Med18, Cox6a1, Ccnd2, Hmgn1, Sf1, Rps28, Stmn1, Rps12, Anapc5, Snu13, Rps6ka1, Nutf2, Aldh9a1, Pigq, Pgam1, Fen1, Rps20, Hexa, Ppa1, Cbx3, Paics, Rrs1, Srm, Myh9, Mcm4,
Cdca5, Atp5f1d, Gpx4, Nhp2, St6galnac6, Sptssa, Gnl3, Mif, Rpl14, Rpl13a, Rpl4, Rnf187, Vim, Emb, Anp32e, H2aj, Atf4, Uqcr11, Ssrp1, Rps11, Vdac2, Entpd4, Itga4, Pebp1, Pole,
Hacd1, Plac8, Snrpb, Urod, Rps25, Sephs2, Rpl18, Psmb4, Acat2, Set, Rpl27a, Ptma, Il2, Arhgdia, Impdh2, Coro2a, Ran, Mthfd1l, Ddb1, Cycs, Prdx1, Romo1, Rpl39, Eif4a1, Sema3f,
Rabep2, Selenbp1, Cox5b, Tpm3, Scand1, Lamtor1, Timm44, Krtcap2, Exosc9, Rpl28

Down-regulated or lower (265):
Abhd4, Adcy7, Adgrg3, Adgrl4, Adss1, Afap1l1, Ago1, Agpat2, Alox5ap, Amd1, Arhgap9, Arhgdib, Arpc3, Atp13a2, Atp5f1b, Atp5mf, Atp5pb, Atp6ap2, B2m, Basp1, Blnk, Bloc1s2, Bms1, Calm2, Carns1,
Ccar1, Ccnl1, Cct2, Ccz1, Cd37, Cd47, Cd52, Cd72, Cd81, Cd93, Cdk19, Cep19, Chd3, Chst15, Clk1, CMAHP, Cmas, Cnn3, Coro1a, Cox6a2, Cox7a2l, Cpsf1, Crip1, Csde1, Csf1r,
Csnk1a1, Cst3, Cst7, Cstf2t, Cxxc5, Dazap2, Dcaf13, Ddx17, Ddx39b, Ddx3x, Def6, Dipk1b, Dnajc7, Dnmt3b, Dntt, Dock10, Dock11, Dync1h1, Ebi3, Eef2k, Efhd2, Egfl7, Eid1, Eif3c, Eif3e,
Eif4a2, Eif4h, Elovl5, Emp1, Ero1a, Esd, Fam117a, Fbp1, Fermt3, Fhip2b, Frmd4a, Frmd6, G3bp2, Gdi2, Gimap6, Gimap8, Gltp, Gmfg, Gng10, Gng5, Gpx1, GVINP1, H2bc13, H2bc4, Hhex,
Higd2a, Hmga2, Hnrnpa3, Hnrnph1, Hp1bp3, Hps4, Ifitm3, Igfbp4, Ighm, Ikzf1, Il16, Il17re, Il18, Il18rap, Il2rg, Il7r, Irf1, Itm2b, Ivns1abp, Kcnn4, Kmt2c, Lamtor5, Lbr, Lmo2, Lsm3,
Lxn, Lyl1, Macroh2a1, Magoh, Malat1, Map1lc3b, Mast3, Mbnl1, Mcts1, Med13l, Mknk2, Mmadhc, Mrpl24, Msh6, Mta3, Naca, Ndufa1, Ndufb11, Ndufc1, Nfkbia, Nlrc5, Nnt, Nop53, Notch1, NR1I4,
Paip2, Pam16, Pbrm1, Pcbp1, Pdgfrb, Pglyrp2, Plcg2, Plekha2, Pnp, Ppdpf, Ppia, Ppp1cc, Ppp2ca, Ppp2r1a, Pptc7, Pqbp1, Psma2, Psma3, Psmb6, Pten, Ptger2, Ptp4a2, Ptprc, Ptpre, Rack1,
Rag1, Ramp1, Rap1a, Rasal3, Rbm43, Rbm5, Rgs10, Rhoq, Rnasel, Rpl10a, Rpl12, Rpl13, Rpl17, Rpl19, Rpl21, Rpl22, Rpl22l1, Rpl23, Rpl23a, Rpl26, Rpl27, Rpl31, Rpl32, Rpl35a, Rpl36,
Rpl37a, Rpl5, Rpl7a, Rpl8, Rpl9, Rplp0, Rplp1, Rplp2, Rps14, Rps15a, Rps17, Rps21, Rps23, Rps24, Rps26, Rps4x, Rps5, Rps7, Rps8, Rpsa, Rsrp1, Saraf, Satb1, Selenop, Sell,
Septin9, Serinc3, Sh2d5, Shisa5, Sirt3, Smarcd2, Smim15, Smim5, Snhg6, Snn, Snrnp200, Snrpe, Snrpg, Srp14, Srsf1, Srsf5, Srsf6, Srsf7, Ss18, Sstr2, Stk10, Stt3b, Taldo1, Tapt1, Tbc1d10c,
Tbxa2r, Tmem176b, Tmem230, Tmsb4x, Tpt1, Trim25, Tsc22d1, Tspan13, Uba7, Ubc, Ubxn4, Wnk1, Xist, Xpc, Xrcc6

Gene list: TCF3 KO MOUSE GSE27402 CREEDSID GENE 2169
Study: GSE27402
